CPC014 A375 6H-bl-051-10.0
Homo sapiens, Enrichr library LINCS L1000 Chem Pert

Set type: genes differentially expressed after treatment with a drug or compound
Resource: https://clue.io/

Up-regulated or higher (48):
PITPNM1, MAU2, ITGB3, HSPA8, ITGA10, ATP6V0E1, DSG2, ACO2, ANXA11, NPR2, ZNF329, ASAH1, TAFAZZIN, CCDC25, CYP2E1, NRP2, AICDA, ITGA1, CEP76, KAT7, ARHGAP12, CACYBP, PDLIM4, DGCR6L, ITGA2,
OAT, GABRR2, GNL3L, DRAM1, KERA, AIMP2, ASGR2, ISYNA1, PEG10, TRAM2, APC2, DNAH17, PDIA3, CD3E, CPD, BAZ1B, IFT122, WWOX, RAB3GAP1, PRY, IL17RC, BRCA2, LEPR

Down-regulated or lower (23):
ACSBG1, ADGRE5, ARHGEF12, ASPN, CA14, CD4, CLTA, CNOT6, CREBBP, CTRB2, DIMT1, EAF2, EHD1, FPGS, GOLGA2, GYG2, HAVCR1, INHBE, NMT1, NTRK2, RAB3A, SLC1A4, VIPAS39
